# LJP005 HCC515 24H-pelitinib-10

Organism: Homo sapiens
Source: Enrichr library LINCS L1000 Chem Pert
Set type: genes differentially expressed after treatment with a drug or compound
Resource: https://clue.io/

Up-regulated or higher (103):
- ABHD4 (abhydrolase domain containing 4, N-acyl phospholipase B)
- AKR1C1 (aldo-keto reductase family 1 member C1)
- AKR1C2 (aldo-keto reductase family 1 member C2)
- AKR1C3 (aldo-keto reductase family 1 member C3)
- ANPEP (alanyl aminopeptidase, membrane)
- ASNS (asparagine synthetase (glutamine-hydrolyzing))
- BLVRB (biliverdin reductase B)
- C1S (complement C1s)
- CA12 (carbonic anhydrase 12)
- CAPN1 (calpain 1)
- CDC42SE1 (CDC42 small effector 1)
- CENPE (centromere protein E)
- CHAC1 (ChaC glutathione specific gamma-glutamylcyclotransferase 1)
- CHI3L1 (chitinase 3 like 1)
- CLC (Charcot-Leyden crystal galectin)
- CLIC4 (CLIC family member 4)
- CLU (clusterin)
- CPA3 (carboxypeptidase A3)
- CRYAB (crystallin alpha B)
- CTSL (cathepsin L)
- CYB5R1 (cytochrome b5 reductase 1)
- CYP1A1 (cytochrome P450 family 1 subfamily A member 1)
- CYP1B1 (cytochrome P450 family 1 subfamily B member 1)
- CYP51A1 (cytochrome P450 family 51 subfamily A member 1)
- DDIT3 (DNA damage inducible transcript 3)
- DEFA4 (defensin alpha 4)
- DENND1B (DENN domain containing 1B)
- DHCR7 (7-dehydrocholesterol reductase)
- DHRS7 (dehydrogenase/reductase 7)
- EBP (EBP cholestenol delta-isomerase)
- ELOVL2 (ELOVL fatty acid elongase 2)
- EPHX1 (epoxide hydrolase 1)
- FADS1 (fatty acid desaturase 1)
- FDFT1 (farnesyl-diphosphate farnesyltransferase 1)
- FTH1 (ferritin heavy chain 1)
- G6PD (glucose-6-phosphate dehydrogenase)
- GARS1 (glycyl-tRNA synthetase 1)
- GLUL (glutamate-ammonia ligase)
- GNPDA1 (glucosamine-6-phosphate deaminase 1)
- GNS (glucosamine (N-acetyl)-6-sulfatase)
- GPNMB (glycoprotein nmb)
- GUSBP11 (GUSB pseudogene 11)
- H3C10 (H3 clustered histone 10)
- HMGCS1 (3-hydroxy-3-methylglutaryl-CoA synthase 1)
- HMOX1 (heme oxygenase 1)
- HOXC6 (homeobox C6)
- HTATIP2 (HIV-1 Tat interactive protein 2)
- IDI1 (isopentenyl-diphosphate delta isomerase 1)
- IGLJ3 (immunoglobulin lambda joining 3)
- INSIG1 (insulin induced gene 1)
- KLK11 (kallikrein related peptidase 11)
- KRT19 (keratin 19)
- LAMP1 (lysosome associated membrane protein 1)
- LDLR (low density lipoprotein receptor)
- LSS (lanosterol synthase)
- MALL (mal, T cell differentiation protein like)
- MCOLN1 (mucolipin TRP cation channel 1)
- ME1 (malic enzyme 1)
- MICB (MHC class I polypeptide-related sequence B)
- MLLT11 (MLLT11 transcription factor 7 cofactor)
- MMP3 (matrix metallopeptidase 3)
- MPP1 (MAGUK p55 scaffold protein 1)
- MSMO1 (methylsterol monooxygenase 1)
- MSRB1 (methionine sulfoxide reductase B1)
- MUC1 (mucin 1, cell surface associated)
- NAT1 (N-acetyltransferase 1)
- NEAT1 (nuclear paraspeckle assembly transcript 1)
- NEFL (neurofilament light chain)
- NEU1 (neuraminidase 1)
- NPC2 (NPC intracellular cholesterol transporter 2)
- NPL (N-acetylneuraminate pyruvate lyase)
- NQO1 (NAD(P)H quinone dehydrogenase 1)
- PCOLCE2 (procollagen C-endopeptidase enhancer 2)
- PIR (pirin)
- PLK1 (polo like kinase 1)
- PPBP (pro-platelet basic protein)
- PRG2 (proteoglycan 2, pro eosinophil major basic protein)
- PSAP (prosaposin)
- PSRC1 (proline and serine rich coiled-coil 1)
- RAB32 (RAB32, member RAS oncogene family)
- RAD9A (RAD9 checkpoint clamp component A)
- RELB (RELB proto-oncogene, NF-kB subunit)
- RRAGC (Ras related GTP binding C)
- S100P (S100 calcium binding protein P)
- SCD (stearoyl-CoA desaturase)
- SCNN1A (sodium channel epithelial 1 subunit alpha)
- SDCBP (syndecan binding protein)
- SERPINF1 (serpin family F member 1)
- SERTAD2 (SERTA domain containing 2)
- SLC7A11 (solute carrier family 7 member 11)
- SQLE (squalene epoxidase)
- SQSTM1 (sequestosome 1)
- STK26 (serine/threonine kinase 26)
- TPSAB1 (tryptase alpha/beta 1)
- TPSB2 (tryptase beta 2)
- TREM1 (triggering receptor expressed on myeloid cells 1)
- TSC22D3 (TSC22 domain family member 3)
- TUBB2A (tubulin beta 2A class IIa)
- UGDH (UDP-glucose 6-dehydrogenase)
- VAT1 (vesicle amine transport 1)
- YKT6 (YKT6 vesicular SNARE protein)
- ZNF586 (zinc finger protein 586)
- ZNF91 (zinc finger protein 91)

Down-regulated or lower (123):
- SOCS1 (suppressor of cytokine signaling 1)
- SCGB2A1 (secretoglobin family 2A member 1)
- ADAM19 (ADAM metallopeptidase domain 19)
- DKK3 (dickkopf Wnt signaling pathway inhibitor 3)
- MMP12 (matrix metallopeptidase 12)
- PTPRN2 (protein tyrosine phosphatase receptor type N2)
- TSPAN5 (tetraspanin 5)
- COL4A1 (collagen type IV alpha 1 chain)
- PLAT (plasminogen activator, tissue type)
- GATA6 (GATA binding protein 6)
- VNN1 (vanin 1)
- PLK2 (polo like kinase 2)
- PMEPA1 (prostate transmembrane protein, androgen induced 1)
- DUOX2 (dual oxidase 2)
- CHGB (chromogranin B)
- DHFR (dihydrofolate reductase)
- WFDC2 (WAP four-disulfide core domain 2)
- HEG1 (heart development protein with EGF like domains 1)
- ANOS1 (anosmin 1)
- ENC1 (ectodermal-neural cortex 1)
- LRRN3 (leucine rich repeat neuronal 3)
- TYMS (thymidylate synthetase)
- PNMA2 (PNMA family member 2)
- MSH6 (mutS homolog 6)
- IFI16 (interferon gamma inducible protein 16)
- F2RL1 (F2R like trypsin receptor 1)
- ALDH1A3 (aldehyde dehydrogenase 1 family member A3)
- USP1 (ubiquitin specific peptidase 1)
- TCFL5 (transcription factor like 5)
- MGP (matrix Gla protein)
- DUSP6 (dual specificity phosphatase 6)
- NETO2 (neuropilin and tolloid like 2)
- IFITM3 (interferon induced transmembrane protein 3)
- CADM1 (cell adhesion molecule 1)
- SFRP1 (secreted frizzled related protein 1)
- TGM2 (transglutaminase 2)
- HDGFL3 (HDGF like 3)
- SOX4 (SRY-box transcription factor 4)
- MCAM (melanoma cell adhesion molecule)
- WWTR1 (WW domain containing transcription regulator 1)
- ZMIZ1 (zinc finger MIZ-type containing 1)
- LRRC17 (leucine rich repeat containing 17)
- PRSS23 (serine protease 23)
- IFITM1 (interferon induced transmembrane protein 1)
- MYC (MYC proto-oncogene, bHLH transcription factor)
- RARRES1 (retinoic acid receptor responder 1)
- BNIP3L (BCL2 interacting protein 3 like)
- INHBB (inhibin subunit beta B)
- IGFBP7 (insulin like growth factor binding protein 7)
- EPHB2 (EPH receptor B2)
- COL3A1 (collagen type III alpha 1 chain)
- RRM2 (ribonucleotide reductase regulatory subunit M2)
- MPZL2 (myelin protein zero like 2)
- ZEB2 (zinc finger E-box binding homeobox 2)
- IGFBP5 (insulin like growth factor binding protein 5)
- ZWINT (ZW10 interacting kinetochore protein)
- F2R (coagulation factor II thrombin receptor)
- ACOX2 (acyl-CoA oxidase 2)
- ADGRF5 (adhesion G protein-coupled receptor F5)
- TGFBR2 (transforming growth factor beta receptor 2)
- TNFSF10 (TNF superfamily member 10)
- NID2 (nidogen 2)
- CDH11 (cadherin 11)
- B3GNT1
- CD93 (CD93 molecule)
- ADGRL2 (adhesion G protein-coupled receptor L2)
- PTGER4 (prostaglandin E receptor 4)
- DPYSL2 (dihydropyrimidinase like 2)
- EIF5 (eukaryotic translation initiation factor 5)
- CIRBP (cold inducible RNA binding protein)
- FCGBP (Fc gamma binding protein)
- OLFM4 (olfactomedin 4)
- TBC1D4 (TBC1 domain family member 4)
- IGFBP3 (insulin like growth factor binding protein 3)
- PCNA (proliferating cell nuclear antigen)
- STC1 (stanniocalcin 1)
- ITPR1 (inositol 1,4,5-trisphosphate receptor type 1)
- NT5DC2 (5'-nucleotidase domain containing 2)
- ITM2A (integral membrane protein 2A)
- SPARCL1 (SPARC like 1)
- ETV1 (ETS variant transcription factor 1)
- GPER1 (G protein-coupled estrogen receptor 1)
- DMD (dystrophin)
- CCP110 (centriolar coiled-coil protein 110)
- EFNB2 (ephrin B2)
- AMIGO2 (adhesion molecule with Ig like domain 2)
- LAMA4 (laminin subunit alpha 4)
- CCN1 (cellular communication network factor 1)
- CSGALNACT1 (chondroitin sulfate N-acetylgalactosaminyltransferase 1)
- FILIP1L (filamin A interacting protein 1 like)
- ARL4C (ARF like GTPase 4C)
- EFEMP1 (EGF-like fibulin extracellular matrix protein 1)
- WNT5A (Wnt family member 5A)
- CCNE2 (cyclin E2)
- PXDN (peroxidasin)
- TM4SF1 (transmembrane 4 L six family member 1)
- SLC16A3 (solute carrier family 16 member 3)
- COL13A1 (collagen type XIII alpha 1 chain)
- CCN2 (cellular communication network factor 2)
- ACKR3 (atypical chemokine receptor 3)
- PTCH1 (patched 1)
- SDC2 (syndecan 2)
- DTL (denticleless E3 ubiquitin protein ligase adapter)
- CCND1 (cyclin D1)
- TPM2 (tropomyosin 2)
- AHR (aryl hydrocarbon receptor)
- EIF5A (eukaryotic translation initiation factor 5A)
- TPM1 (tropomyosin 1)
- ADAMTS1 (ADAM metallopeptidase with thrombospondin type 1 motif 1)
- RGS5 (regulator of G protein signaling 5)
- CEACAM7 (CEA cell adhesion molecule 7)
- SPRY1 (sprouty RTK signaling antagonist 1)
- PROM1 (prominin 1)
- LGR5 (leucine rich repeat containing G protein-coupled receptor 5)
- COL4A2 (collagen type IV alpha 2 chain)
- HES1 (hes family bHLH transcription factor 1)
- GRK5 (G protein-coupled receptor kinase 5)
- CD200 (CD200 molecule)
- TIAM1 (TIAM Rac1 associated GEF 1)
- IFITM2 (interferon induced transmembrane protein 2)
- PRSS3 (serine protease 3)
- FLT1 (fms related receptor tyrosine kinase 1)
- EDNRA (endothelin receptor type A)
